Organism: Homo sapiens
Source: Harmonizome dataset CM4AI KOLF21J CRISPRi Gene Perturbation Atlas
Set type: gene perturbation
Association: gene-gene perturbation associations by differential expression of gene A following perturbation of gene B
Measurement: gene expression by RNA-seq

Increased expression (468):
F2, GPR20, PLCD4, CNTN6, CC2D2B, KCND3, LGALS12, ONECUT2, XKRX, AP5S1, HCLS1, LAX1, HOGA1, LRRC63, GUCY2D, ACTA1, MEOX2, USH1G, ADGB, ZMAT4, TNFAIP3, TULP2, IFI16, ADIRF, CSMD3,
CBFA2T3, FCN3, TMEM176A, TGM7, DRC1, AKR1C2, CIBAR2, CLRN2, VPREB3, C1orf202, CXCR4, ANKRD65, ANKRD53, MYOCOS, PCSK1, FOXR1, KCNA7, MYH8, HTRA3, KCTD18, ASB12, BSX, GFAP, F7, C11orf86,
AIFM3, SOX18, SUSD2, CACNA1F, ADAD2, ERN2, MYBPC3, LYZL6, SKOR2, SLC30A6, TUBB6, SP7, TRPV6, DLL4, MPP4, RTP1, ABCA4, HIC1, PRDM8, SPAG1, FAM9C, UGGT2, CLCF1, DDX53, FGF6,
NR2F2, CYGB, C16orf54, IQSEC2, VWC2L, CHRNB2, TMC2, ASGR1, PCDH9, LRRC10B, KHDC3L, KCNE4, RLN1, FABP12, ACVRL1, HGD, CYSRT1, ADAT3, MISP, PTK6, DIO3, AVP, SULT6B1, UBE2NL, PTGER4,
SPMAP2L, OR52E5, IMPG1, IMPG2, GATA5, PRG4, BEST3, LRRC73, FGFBP1, FGFBP2, OVOL1, CCR1, EXOC3L4, C1QL3, KLRF1, TBX5, APOBEC4, SLAMF1, OR1C1, TNFSF8, LOC114841035, PRR20G, CFAP97D2, CTXND1, LY6L,
DEFB131B, CCDC198, GUCY1A1, STYXL2, GBP4, BGN, ZAR1, CAPN9, SLC2A5, RSPH4A, ABCC12, PAPOLB, GHRHR, IL6, SLC6A7, NPAP1, IYD, ZNF491, SCGN, GPR55, OR52H1, SLC26A1, XAF1, SLC46A1, IGFL2,
CELF6, NANOS3, TMEM176B, PON1, PDYN, TMEM151A, SOX4, CD274, SIM2, UROC1, ULBP1, OR8D4, TEX101, MAGEB3, C4orf17, CCDC17, OAS1, RNASE4, TBX21, RAET1G, NDRG1, GJA9, SIX2, LAPTM5, HMGCLL1,
HES3, ABCB5, IGIP, THBD, GRIN3A, SSC5D, ISL1, CNGB1, HSPB9, UNC5C, C10orf105, SLN, MSMP, SHOX, MAML2, SLITRK6, EPO, MYADML2, PRR35, ANKRD33, EFCAB12, NMBR, ASTL, P2RY13, FOXE3,
SPATA3, KCNA1, ADAM18, SPINK9, GP2, MAP3K19, ZNF541, HPGDS, C11orf96, CPA5, POU4F1, SPG7, CRHR1, APOH, C2CD4B, LRCOL1, EMP1, GAL3ST2, CCDC152, KCNK4, HUS1B, KLHL6, GSTA2, CLEC1A, IFITM10,
GPR68, PTPN7, SYTL4, PGM1, SDR42E2, DAPL1, CCDC170, CCDC166, PGR, OR52N2, PPP1R3A, MZB1, TGM2, SOSTDC1, TGM5, TMEM31, NT5C1B, UBXN10, FUT3, NKPD1, ITGB3, NPAS4, CFH, PATE2, HTR1B,
FCRLB, LYPD5, DMRT2, FGR, MB, CFB, ORM2, SORBS2, TFPI2, DIAPH2, SLC38A2, APP, CYP2S1, PPME1, EIF4G1, LRRC3B, NCR1, GNG3, TMEM114, WSCD2, ZNF469, SHPRH, MEF2D, ITPR2, DNER,
KAZN, SPART, HECA, TAFA4, DRC9, ZBTB44, C19orf84, SLC12A5, ADAMTS9, PLAAT3, DNAJC18, ZNF594, SLC22A6, ADGRV1, CNTN5, GRAMD2A, MT1E, SPECC1L, DHRS4, CREB5, FRAT1, MGLL, SEC31A, ENKUR, FABP6,
FAM217A, MYO10, PLCB1, NTNG2, DPRX, ZNF22, RYR2, SYNE1, FAF2, TMEM59L, HMOX1, FBXO48, CALHM6, PEF1, BBC3, B3GNT2, PDZRN3, NDST2, FN1, TMEM184C, DNM3, NAV3, GPC5, ALPK3, SOD2,
SDCCAG8, COPB1, RIPOR2, ZNF263, THSD7B, TMED9, GOLGA4, HS3ST5, H2AJ, CELF2, ARHGAP12, CCDC174, RASL11B, ZNF664-RFLNA, ZNF682, CCSER1, ABRAXAS1, DNMT3B, RPS19, JADE1, FAM169A, PARP1, PDE4D, AGFG1, DPPA4,
DDB2, EEF1A1, GAL3ST4, NCOA3, GRM7, TRIM71, TLCD1, KIAA0825, WFS1, SNCG, MAPRE2, TVP23A, FREM2, RALYL, FBXW4, SPMIP4, MAP6, ALDH1L1, PANK1, CDCA7L, FUNDC2, CNOT11, BCAS3, PODXL, SYT9,
ANKRD39, HK1, AR, LEMD2, ZNF397, SERTAD4, ZNF540, TMEM253, COL7A1, FOXL2, C3, SLC26A7, SH3GL2, TMSB4X, SDS, TM7SF3, MEX3C, MTA3, C1GALT1C1, SFMBT1, SLC66A1, RGS19, XPC, CALCR, PPP2R2A,
TRANK1, PARP6, USP36, AMER1, SYT1, FGF12, SMARCD1, ZKSCAN1, SNX9, JARID2, TMEM232, MDGA2, ZNF165, NOL9, TOR1AIP1, PRDX6, KLHL32, ZNF572, EDA, PLCB4, SHISA9, FMN2, ZCWPW1, CYP19A1, SERPINI2,
LRGUK, RPA2, GPC4, PACRGL, C19orf33, NCDN, EXT2, EML6, RPL36, TRAF3IP2, MCUB, SNURF, SUCLG1, EXD3, ATP6V0E2, POLR2A, POLE4, NSMCE3, ICE1, ZNF90, RPL26, BMERB1, TMEM115, DRG1, MESD,
ZNF107, CCNK, FOXO1, MYLK, RUBCNL, TES, TUBB2A, NET1, RAB40B, FBXL16, SNAPC1, MSTO1, CECR2, GNAO1, TIMM21, MEIS3, FLNB, SLC35D1

Decreased expression (215):
TMSB10, SMARCC1, CHODL, FH, TP53BP1, SOWAHD, GPATCH4, IFI35, DTX4, KRTCAP2, RAB7A, CRACD, BCL2L13, YJU2, FERMT1, SLC7A1, MAP1LC3B, STAU1, CPEB3, DDX42, P2RY2, CMKLR1, BCO1, SLC2A2, ATP13A4,
ZNF524, NCAN, TSNAXIP1, BRDT, TCF21, TTLL10, GIP, CD79B, ADAM21, MBLAC1, APOL1, QRFP, TRPM1, CCNP, RSPH9, SEMA7A, DRC3, CD8B, LETM1, CATSPERD, VCX3A, APBB1IP, ACP7, MSC, GFY,
DNAJC2, CHD5, NME8, SFRP1, R3HDM1, RUMY4, THAP5, CFAP161, COL4A1, TNIP2, EYS, LIG4, DNAAF4, MGAT5B, ACSS3, TNNC1, RNF207, FAAH, ATP5MK, HERC3, SRSF9, NKAIN3, SH3D19, ATP5F1A, ENTR1,
DDX55, CDK2AP1, ADAM10, ZNF468, DENND5A, DAZAP1, AEBP1, RGS12, MAN2B1, RRP9, KPNA3, KIF1A, VAMP2, YJEFN3, IFNLR1, FKBP4, TXNDC15, ZNF414, BMPR1B, COL26A1, GSKIP, C5orf15, MRFAP1, RAP1GAP, HUNK,
VDAC1, ZBTB26, LIMS1, CHD7, RNPS1, CBX1, COMT, TIMM23, TUBA1B, FLNC, HMG20A, SDC1, ANKS1B, CASK, NUSAP1, FHL2, PRDX2, NCAPD2, DERA, DCAF1, SREK1IP1, BNIP3L, HDDC3, N4BP2L2, NCOA2,
TSPO, KLF11, ZNF613, PPIH, FOXP1, TBC1D22B, SLC25A33, DNM1, NSRP1, HMGN5, TPM2, BCAT1, MECR, PFN1, TMED10, PHF10, CYP39A1, KLHL36, BCHE, HNRNPH1, CHCHD10, GAA, CHD6, WFIKKN1, MEPCE,
FUS, NR6A1, ZNF146, SOCS5, PHF14, SANBR, TTC32, CPNE7, SEC14L1, TYRO3, CKAP4, ZSCAN26, LYPLA1, ACAT2, HDHD5, PHYKPL, DOT1L, MCF2L, ACTB, TBL2, SUPT20H, ZBTB6, DMTF1, ZNF141, CHAF1B,
DCAF7, RRAS, NAE1, CCN1, CLIC1, CAMKK1, RTN2, MTCH1, DEPDC4, PSMA4, PRXL2A, AP1S3, PTGES3, PAQR5, GGT1, LSM2, ID3, CNTROB, BLTP2, KCNQ2, MARCKS, ARRDC4, WDR53, HAUS3, SLX4,
SDK1, ANKRD13D, TMTC1, AFG2B, SOX12, FIP1L1, KCNK1, LURAP1, GMPS, EMC6, CACYBP, GSTO1, RIDA, ANXA2, NACA

Set: ING3
inhibitor of growth family, member 3. The protein encoded by this gene is similar to ING1, a tumor suppressor protein that can interact with TP53, inhibit cell growth, and induce apoptosis. This protein contains a PHD-finger, which is a common motif in proteins involved in chromatin remodeling. This gene can activate p53 trans-activated promoters, including promoters of p21/waf1 and bax. Overexpression of this gene has been shown to inhibit cell growth and induce apoptosis. Allelic loss and reduced expression of this gene were detected in head and neck cancers. Two alternatively spliced transcript variants encoding different isoforms have been observed. [provided by RefSeq, Jul 2008] (NCBI Entrez Gene Database, 54556)
